E3 Ubiquitin Ligase Rfwd2 GSE80707 1
Mus musculus, Enrichr library RNAseq Automatic GEO Signatures Mouse

Study: GSE80707
Set type: genes differentially expressed between conditions of a GEO RNA-seq study

Up-regulated or higher (250):
Ctsc, Grem1, Adgrg3, Pde7b, Tmem154, Crybg2, Fbp1, Sftpa1, Scel, Epha2, Enpp1, Ca4, Abhd2, Atp13a4, Trf, Atp6v0a4, Col14a1, Cpm, Ptpn6, Col6a5, T, Ntmt2, Apoc1, Cd177, Gprc5a,
Gsap, Serpinf1, Unc5b, Pyy, Sox13, A630001G21Rik, Dennd2d, Eeig2, Sh3d19, Erbb3, Stambpl1, Tacstd2, Rbp4, Mpzl2, Slc40a1, Susd3, Tmem178, Zscan10, Plekhd1, Lpcat1, Cltrn, Afap1l1, Ros1, Susd1, Lcp1,
Raet1e, Pglyrp1, Slc66a2, Cox4i2, Lgals3, Fam20a, Bst1, Sox6, Stk26, Fbp2, Golm1, Pthlh, Asic4, Unc5cl, Sel1l, C1galt1, Iqgap1, Abca3, Ggt1, Slc39a8, Rcsd1, F2rl1, Olfm5, B4galt6, Anxa3,
S100g, Plxna4, Soat1, Dpp4, Elf5, Fgf10, Arg2, Dram1, Vgll4, Cd59a, Bmp4, Sema7a, Adora1, Pear1, Slc2a1, Ffar4, Il34, Ddah1, Piwil4, Ezr, Ppl, Mlc1, Itpr3, Apoe, Frk,
Megf10, Ak1, Stk39, Btbd17, Daam2, Jaml, Tmem171, Sftpd, Bex4, Napsa, Tubb6, Tspan7, Klk13, Tspan1, Arid3b, Slc22a8, Rps6ka4, Rin1, Tmem213, Chrnb1, Kcnt2, Cdh16, Afp, Lad1, Nhsl3,
Hif3a, Pitpnm1, Meox1, Tmem100, Lmo7, Lbp, Rnf152, Lrrc8c, Fgfr2, Galnt3, Trib1, Rasd1, Kcnc3, Cd44, Sema3a, Grb7, Ivl, Amph, Eml2, Tecpr1, Mboat1, Greb1, Clic6, Gata6, Macc1,
Dgkk, Arl14, Gramd1b, Npy2r, Acp7, Cebpa, Adamts9, Vstm5, Met, Snx2, Agbl2, Dhrs7, Dusp6, Rab27a, Niban1, Il10rb, Atoh1, Rbfox1, Tinagl1, Krt23, Rbm47, Kcnk2, Fgf20, Acsl4, Noxo1,
D630039A03Rik, Ankrd22, Hnf1b, Arl4d, Ccdc68, Anxa1, Gjb3, Slc2a3, Gm4875, Ggt5, Dpep2, Taok3, Cxcl15, Slc16a12, Ocln, Spin2c, Habp2, Il33, Tspan8, Tfcp2l1, BC021614, C1qtnf7, Cited2, Errfi1, Hhex,
AU021092, Fgd6, Dmkn, Cubn, Emb, Card9, Cfi, Map2, Sidt1, Myo18a, Foxa3, Lamp3, Cd79b, Dsg2, Itgal, Tff3, Tuba4a, Selenop, Ndrg4, Galnt12, Tfrc, Fermt1, Anpep, Igsf1, Plet1,
Sftpb, RP23-41B18.5, Sgpp2, Id2, St6galnac3, Vsig2, Cd36, Irf8, Rassf3, Asb4, Slc12a2, Gkn2, Sp6, Baiap2l1, Gjb1, Gldc, Hdc, Capg, Guca2a, Bspry, Slc34a2, Sgms1, Sp100, Pvr, Sptssb

Down-regulated or lower (250):
Scnn1g, Ntn1, Olfml3, Syt2, Pik3r3, Btg2, Rasl11b, Pmepa1, Irx1, Irx2, Pdgfc, Pknox2, Lsp1, Mycl, Pkp4, Frrs1l, Plekhg3, Fgfr3, Mgll, Nipal4, Adamtsl2, Tagln, Tbc1d24, Ndnf, Nexn,
Slc24a3, Fst, Arvcf, Hopx, Serpinb12, Podxl2, Col6a2, Mfap4, Tgfbi, Akap5, Nrbp2, Muc4, Irx5, Gal, Coro1c, Tril, Fhdc1, Cldn10, Acsm1, Rarb, H2-Q1, Col27a1, Ngfr, Socs2, Wnt4,
Wnt7b, Nrcam, B3galt5, Peg12, Thbs3, Hhip, D430019H16Rik, Mn1, Ptch2, RP24-267I21.3, Cxcl14, Arl4a, Fut9, Fbxl22, Cacna1c, Col4a4, Lamb3, Lmod1, St8sia2, Smoc2, Rflnb, Gfra1, Slc5a11, Psd, Tacr1,
Adh1, Ces1d, Loxl1, Emilin3, Nuak1, Crispld2, Lfng, Pdgfa, Mims2, Pcolce, Slc16a2, Acta2, Gpc1, Cplx2, Slc27a6, Cnmd, Ccnd1, Slc1a4, Entpd3, Pltp, Col2a1, Jph2, Edn3, Ttc6, Nedd9,
Myo5c, Chrd, Lgi3, Sparcl1, Rassf10, Rtkn2, Thbs1, Ca3, Dmd, Tnn, Adcy1, Pde9a, D630003M21Rik, Ano1, Insc, Crlf1, Sox2, Il17b, Cdkn1c, Shh, Sertm1, Tspan9, Gramd2a, Itga9, Mylk,
Col22a1, Il17d, Rprm, Ccno, Fbln1, Tmem158, Tbx1, Nptx1, Shisal1, Asb2, E2f2, Pnck, Cym, Rgma, Bmp3, Gpc4, Homer2, Dynll2, Ngb, Cop1, Tgm2, Phyh, Muc1, Npas4, Kcnmb1,
Foxa2, Rflna, Rgs5, Gm12345, Tgfb3, Irx3, P3h2, Doc2b, Id4, Ret, Cckar, Ppp1r3b, Ism1, Clcnka, Tnmd, Iigp1, Nbl1, Gm6206, Col13a1, Frem2, Eva1a, Dpysl4, Irx3os, Dclk2, Fam174b,
Sema3e, Tppp3, D430041D05Rik, Synpo2, Unc5d, Nptx2, Aatk, Stbd1, Prag1, Pth1r, Usp46, Ppp1r12b, Matn4, Dmrt3, Crh, Rap1gap2, Tpm2, Ccnd2, Prxl2a, Elapor1, Tnfrsf10b, Kif1a, Phyhip, Celsr1, Tcf21,
Cd55, Extl1, Ephb3, Serpinb9, Myl9, Tgfb1i1, Plb1, A4galt, Actg2, Cldn9, Etv5, Ckb, Sncaip, Khdrbs3, Adh6b, Jun, Cer1, Igfbp2, Lrrn3, Gsg1l, Myh11, Cnn1, Mcf2, Bmpr1b, Rspo1,
Otx1, Tent5a, Cpne5, Ntn4, Ppp2r2b, Vwa1, Ifi204, Aldh1a1, Cdh4, Ly6h, A2m, Lgr6, Fmod, Bpgm, Igf1, Tyro3, Tmem132c, Smpx, Spsb1, Eya1, Arhgap22, Tmem200a, Grem2, Rab15, Aldh1a2
